Set: GSE94849 7 V 0 PINOMETOSTAT HUMAN
Species: Homo sapiens
Database: Enrichr library RummaGEO DrugPerturbations 2025
Study: GSE94849
Set type: genes differentially expressed after treatment with a drug or compound
Resource: https://rummageo.com/

Up-regulated or higher (718):
A2ML1 AAK1 ABCA1 ABCA6 ABCA9 ABCB11 ABCD1 ABCG1 ACP6 ACSM1 ACSS2 ACVR1 ACVR2A ACVRL1 ADAMTS17 ADAMTS3 ADAMTS5 ADAP2 ADCY1 ADCY2 ADCY6 ADGRA3 ADGRE2 ADGRG1 ADGRG5
ADGRG6 ADGRL2 ADRA1B ADRA2C AHNAK AIFM2 AKR1E2 AKT3 ALDH1A2 ALS2 ALX4 AMPD3 ANK1 ANKRD34B ANO4 ANO5 ANPEP ANTXR2 AOAH AREG ARFGEF3 ARHGAP26 ARHGAP32 ARHGEF11 ARHGEF40
ARRB1 ASAP1 ASB2 ASCL2 ATOSB ATP11A ATP2B4 ATP6V0A1 ATP7B ATP8B4 ATXN1 AXL B3GNT8 B4GALNT1 BBOX1 BCL11B BDKRB2 BEX3 BEX4 BICC1 BIN2 BIVM BLID BMF BRPF3
C10orf90 C1D C1GALT1C1L C8orf88 CA2 CA8 CACNA1E CACNA2D1 CACNA2D3 CAMK1G CAPN2 CCDC125 CCDC144A CCDC169 CCDC30 CCNL1 CD109 CD163 CD244 CD300C CD300LF CD5 CD6 CD82 CDCP1
CDK15 CDYL2 CEACAM21 CEBPA CECR2 CEMIP CFAP70 CHEK2 CHSY3 CISH CLDN23 CLEC2A CLEC4D CLHC1 CLIC5 CLIP4 CLMN CNBD1 CNKSR2 COBLL1 COL6A3 COLGALT2 CORO2A CROT CRPPA
CSF2RB CSF3R CSGALNACT1 CSPP1 CTBP2 CTSH CTSK CTTNBP2 CXCL12 CXCL3 CYB5R2 CYP3A5 DAPK1 DCHS1 DDI1 DEPDC7 DHX32 DHX57 DKK2 DMXL2 DNAAF1 DNAH14 DNM3 DOCK4 DOCK5
DOK2 DPYD DRD2 DST DTNA DUOXA2 DUSP4 DUSP9 DYNC2H1 DYNLT5 EBI3 ECEL1 ECHDC2 EDN1 EGR1 ELOVL7 EMILIN2 EN2 ENC1 ENPEP ENTHD1 EP300 EPB41L4A EPB41L5 EPHA5
EPN2 EPS8L3 ERBB4 ERMN ESRP2 ESRRG ESYT3 EVI5 F2RL2 F3 FAM114A1 FAM135B FAM171A1 FAM228B FAM241A FARP1 FAT1 FBLN1 FBXL13 FCAR FCGR2A FCGR2B FCHO2 FCN1 FCRL5
FER FGD4 FGF13 FGF14 FGF17 FGFR2 FHDC1 FKBP14 FLRT3 FMNL2 FMO4 FNBP1L FNDC10 FNDC3B FNIP2 FOS FOSL2 FOXA1 FOXF2 FRK FRMD4A FRRS1 FRY FSIP2 FTCDNL1
FYB1 FYN G0S2 GAL3ST3 GALM GALNT18 GASK1A GATA1 GATA2 GATA6 GBP5 GCNT2 GDA GFI1 GFOD1 GK5 GLIPR1L1 GLIS3 GLRB GNG4 GOLGA7B GPAT2 GPC5 GPR15 GPR158
GPR171 GPR88 GPX3 GRAMD1B GREB1L GSAP GSTM3 GSTO2 GUCY2F H1-0 HAVCR2 HCAR3 HEPH HEYL HGSNAT HIP1 HIPK2 HIVEP1 HIVEP3 HNMT HNRNPLL HOXB4 HOXB5 HOXC11 HOXC8
HPCAL4 HPGDS HRH4 HS6ST3 HSD11B2 HSPA4L HSPG2 HTR7 IGF1R IGF2BP1 IGF2BP3 IGSF10 IL10RA IL18R1 IL33R IMPG2 INHBB INKA2 IP6K3 IPCEF1 IRAK2 IRF8 IRS2 ITGA1 ITGA2
ITGA3 ITGA7 ITGAM ITGAV ITGB8 ITK ITLN1 ITPRID2 ITSN1 JAG1 JAKMIP2 JDP2 JHY JPH1 JPH2 KCNC4 KCNE4 KCNK13 KCNK5 KCNQ3 KCNS1 KCTD3 KCTD4 KDM6B KIAA1549
KIF13A KIF21A KIRREL3 KLF11 KLF6 KLF8 KLHL1 KLHL29 KREMEN1 KRIT1 KRT1 KRT23 KRT78 KYNU LACC1 LDHAL6B LHCGR LILRA6 LILRB1 LMNA LOC100288966 LOC102724428 LPO LRMDA LRP12
LRP6 LRRC4 LRRC74A LRRK2 LTBP1 LTBR LYNX1 LYPD6B LYPD8 LYST LZTS1 MAB21L1 MAB21L3 MAFB MAGEB17 MAGI3 MAMLD1 MANSC1 MAP10 MAP3K13 MAP4K3 MAPK15 MARCHF10 MARK1 MAST4
MATK MBD5 MCIDAS MCTP1 MED12L MEFV MEIOC MFSD2A MGAM MGAM2 MGLL MICAL2 MIPOL1 MOCS1 MPP4 MRGPRE MS4A4E MSRA MTSS1 MTUS1 MTX3 MUC16 MUC3B MUC5AC MVP
MYO1D MYO5C MYRIP MYSM1 N4BP2L2 NAALAD2 NABP1 NACC2 NAIP NBEA NBPF14 NBPF6 NCALD NCF2 NCOA1 NCOA6 NDRG2 NEDD9 NEUROG1 NFAT5 NFIA NFKBIZ NHSL3 NIBAN1 NIBAN2
NIPSNAP3B NKD1 NLGN3 NME8 NMNAT3 NMS NOTCH2NLB NPAS2 NPEPPS NPIPB7 NR6A1 NRG1 NRP1 NUDT12 NUTM2E OGDHL OGG1 OLIG1 OR10A4 OR10A5 OR10G3 OR10H1 OR1A1 OR2M3 OR4D10
OR4F17 OR52K2 OR5AN1 OSTN OTUB2 P2RY1 P2RY6 PAGE4 PARD6G PARVB PCCA PCDH12 PCDHB16 PCNX1 PCSK6 PDGFC PDK4 PDXK PEAK1 PGA3 PGF PHACTR3 PHOSPHO1 PIEZO2 PIKFYVE
PLA2G2F PLA2G4A PLAGL1 PLBD2 PLCB1 PLD3 PLEKHA1 PLEKHA5 PLPPR2 PNMA5 PNPLA1 PODXL2 POM121 POPDC3 POSTN POTEI POU2F2 POU3F1 PPDPFL PPFIBP2 PPP1R1A PRCP PRDM6 PRKCD PRKCSH
PROX2 PRR5L PRSS21 PRTN3 PRUNE2 PTGER4 PTGFR PTGS2 PTPN12 PTPN21 PTPRU PVR PXDN PYGL RAB11FIP1 RALGAPA2 RALGPS2 RANBP17 RARA RASAL2 RASGRP3 RASSF4 RBM11 RBM47 RBMS2
RDH16 RET RFPL1 RGPD5 RHOB RHOBTB2 RHOXF2B RIN3 RNASET2 RND3 RNF217 RORA RPS6KA2 RUNX1 RYK RYR2 S100A3 S100Z SAMD12 SASH1 SATB2 SATL1 SCN4B SEMA7A SEPTIN10
SEPTIN8 SERPINA6 SERPINB2 SERTM2 SETBP1 SFMBT2 SGCE SH3BP2 SHB SHOX2 SHTN1 SIPA1L2 SIRPA SKAP1 SLAMF7 SLC10A1 SLC16A10 SLC16A3 SLC18A1 SLC22A15 SLC22A5 SLC24A3 SLC24A4 SLC25A13 SLC25A27
SLC25A37 SLC25A48 SLC2A10 SLC30A4 SLC35F3 SLC36A1 SLC37A2 SLC38A6 SLC39A11 SLC44A3 SLC45A3 SLC46A1 SLC4A4 SLC5A4 SLC7A11 SLC7A7 SLC8A1 SLCO2B1 SLCO3A1 SLFN12L SLITRK5 SMAD6 SMIM10L2B SMIM9 SMPDL3A
SMYD3 SNAI3 SOAT2 SOFU1 SORBS1 SORCS1 SOX13 SOX18 SPART SPATA13 SPATA31F1 SPATA31G1 SPATS2L SPDYE16 SPECC1 SPI1 SPIN3 SPINK9 SPIRE1 SPTB SRGAP1 SSH1 ST3GAL4 ST3GAL5 ST3GAL6
STAC STARD8 STOX2 STX16 STXBP5 SULF2 SUSD1 TAF4B TAL1 TANC2 TAS2R8 TATDN2 TBC1D12 TBC1D4 TBX2 TENM1 TESPA1 TET2 TFAP2E TFPI TGFBR3 TGM5 THBS1 THEM4 THNSL2
TIPARP TLCD4 TLR2 TLR6 TMEM132E TMEM150C TMEM37 TMEM54 TMEM8B TMTC1 TNIK TNS1 TNS3 TOX2 TP53I11 TPPP3 TPSD1 TRAF3 TRAT1 TREML4 TRERF1 TRIB1 TRIM45 TRPA1 TRPC1
TRPM4 TSHZ3 TSPAN15 TTC39B TUFT1 TVP23C-CDRT4 TWIST1 TWIST2 TXNRD3 UACA UBAP2 UGGT2 UGT1A1 UGT1A6 ULK2 UPP1 USP15 VASH1 VSIR VWA1 VWA5A VWDE WASF3 WDFY2 WDFY3
WDR11 WNT6 WWC2 ZBTB16 ZC2HC1A ZIC2 ZMIZ1 ZNF175 ZNF385A ZNF445 ZNF516 ZNF532 ZNF536 ZNF541 ZNF618 ZNF804A ZNF827 ZP3

Down-regulated or lower (258):
AATF, ABCF2, ABHD15, ABHD17B, ABHD3, ADA, ADAM23, AGTPBP1, AKAP1, AKR1A1, ANKLE1, ANKRD33B, ANLN, ANO1, ANXA2R, APOLD1, ARHGEF12, ARID5B, ARL11, ARPC4-TTLL3, ARPP21, ASPM, ATL1, ATM, ATRNL1,
BACH2, BANK1, BAZ1A, BBS7, BCAR3, BCAS4, BTN3A2, BUB1, BYSL, C1orf74, C9orf72, CA5B, CAMK2D, CARHSP1, CBX2, CCM2, CCNF, CD19, CD22, CD320, CDC25C, CDC7, CDCA7, CDK2, CDKN1B,
CDKN2A, CDT1, CENPF, CEP78, CHI3L2, CIAO1, CLEC2D, COL19A1, CPNE2, CRYBG3, CSPG4, DAAM1, DAZAP1, DDB2, DFFA, DIPK1A, DMXL1, DVL2, DYRK3, E2F2, EBF1, EIF4A2, EPB41L2, EXO1, EXOSC3,
EZH2, FAM111A, FAM53B, FANCE, FANCI, FIP1L1, FNBP1, FOCAD, FPGS, FRYL, FSAF1, GARRE1, GATD3, GBP1, GPRIN1, GPS2, GRM4, GSDME, GTF3C5, H3C7, H4C15, H6PD, HGH1, HLA-DMA, HLA-DOA,
HLA-F, HOMER2, HOXA9, IARS1, IFNLR1, IL12RB2, INO80E, IRAG2, ITPRIPL1, JMJD4, KCNK12, KIAA0586, KIAA1586, KIF14, KIF18A, KIF20B, KIFC1, KNL1, LAIR1, LARS2, LCK, LDLRAP1, LEF1, LMNB2, LOC102724560,
LPAR5, LPCAT1, LRIG1, LTN1, MAGOHB, MAP7, MCM10, MED14, MEIS1, MELK, MLH1, MMP12, MOGAT3, MOGS, MRPL23, MTCL1, MYBPC2, MYO18B, NAP1L4, NASP, NCAPG, NCAPH, NDC80, NDRG4, NDUFV1,
NEU3, NGFR, NME4, NOA1, NOG, NTAN1, NUP88, NUSAP1, NYNRIN, OAS2, ORC5, PAQR4, PAX5, PAXIP1, PCDH9, PCGF6, PER3, PHTF1, PIGU, PIKFYVE, PLCH1, PLK4, PLXNC1, POLR1E, PPARA,
PPFIBP1, PPM1K, PPP1R12A, PPP3CC, PRKCE, PRKCH, PTGR3, PTPN14, PXK, QRSL1, RAB12, RACGAP1, RAD17, RAD51AP1, RAPGEF5, RBBP8, RECQL, RHOH, RIC1, RIMS3, RIOX2, RNF220, ROCK1, RPS27L, RUVBL2,
SATB1, SCN3A, SCRN2, SELENOH, SEPTIN9, SH3BP4, SLC2A1, SLC38A5, SLC4A7, SLC7A6OS, SMARCA2, SMARCAL1, SMIM10L1, SNAPC3, SNRPD2, SNX5, SOX4, SPDL1, SRSF7, STAT5A, STIM2, SUPT3H, TAPT1, TCF12, TCL1A,
TGIF2, TLE1, TLR10, TMT1A, TRAF3IP2, TRAF5, TRAPPC11, TRAPPC8, TRIM68, TSPAN13, TSPYL4, TTC28, UHRF1, WDR76, WDSUB1, WRAP53, WWC3, ZCCHC7, ZFP82, ZNF253, ZNF254, ZNF273, ZNF277, ZNF367, ZNF43,
ZNF530, ZNF608, ZNF672, ZNF718, ZNF737, ZNF768, ZNF800, ZNF813
